Organism: Homo sapiens
Source: Enrichr library LINCS L1000 Chem Pert
Set type: genes differentially expressed after treatment with a drug or compound
Resource: https://clue.io/

Up-regulated or higher (111):
- NPR3 (natriuretic peptide receptor 3)
- MATN2 (matrilin 2)
- VEGFA (vascular endothelial growth factor A)
- BCL3 (BCL3 transcription coactivator)
- NFKBIA (NFKB inhibitor alpha)
- ID2 (inhibitor of DNA binding 2)
- ID3 (inhibitor of DNA binding 3)
- INAVA (innate immunity activator)
- TSC22D3 (TSC22 domain family member 3)
- EGR2 (early growth response 2)
- ZC3H12A (zinc finger CCCH-type containing 12A)
- ZFP36 (ZFP36 zinc finger CCCH-type)
- NR1H2 (nuclear receptor subfamily 1 group H member 2)
- CFD (complement factor D)
- SOD2 (superoxide dismutase 2)
- EGR3 (early growth response 3)
- TNFAIP3 (TNF alpha induced protein 3)
- FNDC3B (fibronectin type III domain containing 3B)
- PCOLCE2 (procollagen C-endopeptidase enhancer 2)
- H2BC8 (H2B clustered histone 8)
- PRKCQ (protein kinase C theta)
- GABRP (gamma-aminobutyric acid type A receptor subunit pi)
- PLIN2 (perilipin 2)
- ITM2C (integral membrane protein 2C)
- P3H2 (prolyl 3-hydroxylase 2)
- PPP1R15A (protein phosphatase 1 regulatory subunit 15A)
- SLC2A6 (solute carrier family 2 member 6)
- ID1 (inhibitor of DNA binding 1)
- JUN (Jun proto-oncogene, AP-1 transcription factor subunit)
- JUNB (JunB proto-oncogene, AP-1 transcription factor subunit)
- KLF6 (KLF transcription factor 6)
- GADD45B (growth arrest and DNA damage inducible beta)
- NR4A1 (nuclear receptor subfamily 4 group A member 1)
- ANGPT1 (angiopoietin 1)
- SCRG1 (stimulator of chondrogenesis 1)
- CXCR4 (C-X-C motif chemokine receptor 4)
- HES1 (hes family bHLH transcription factor 1)
- SCG2 (secretogranin II)
- SPRY4 (sprouty RTK signaling antagonist 4)
- ITM2A (integral membrane protein 2A)
- ARID4B (AT-rich interaction domain 4B)
- SLC39A8 (solute carrier family 39 member 8)
- GBP2 (guanylate binding protein 2)
- SATB1 (SATB homeobox 1)
- FABP7 (fatty acid binding protein 7)
- CXCL8 (C-X-C motif chemokine ligand 8)
- IER5 (immediate early response 5)
- FOS (Fos proto-oncogene, AP-1 transcription factor subunit)
- DUSP1 (dual specificity phosphatase 1)
- KRT14 (keratin 14)
- CYP1B1 (cytochrome P450 family 1 subfamily B member 1)
- MAGEA6 (MAGE family member A6)
- CCNL1 (cyclin L1)
- HSPA6 (heat shock protein family A (Hsp70) member 6)
- MYC (MYC proto-oncogene, bHLH transcription factor)
- HS2ST1 (heparan sulfate 2-O-sulfotransferase 1)
- FOSB (FosB proto-oncogene, AP-1 transcription factor subunit)
- STAT5B (signal transducer and activator of transcription 5B)
- FOXF1 (forkhead box F1)
- CCN1 (cellular communication network factor 1)
- DHRS2 (dehydrogenase/reductase 2)
- SAT1 (spermidine/spermine N1-acetyltransferase 1)
- CA12 (carbonic anhydrase 12)
- IGF2BP3 (insulin like growth factor 2 mRNA binding protein 3)
- MAFF (MAF bZIP transcription factor F)
- IER2 (immediate early response 2)
- EGR1 (early growth response 1)
- H1-2 (H1.2 linker histone, cluster member)
- PLAU (plasminogen activator, urokinase)
- NINJ1 (ninjurin 1)
- EFNA1 (ephrin A1)
- TICAM1 (TIR domain containing adaptor molecule 1)
- PFKFB3 (6-phosphofructo-2-kinase/fructose-2,6-biphosphatase 3)
- TNFAIP6 (TNF alpha induced protein 6)
- CYP1A1 (cytochrome P450 family 1 subfamily A member 1)
- COL9A3 (collagen type IX alpha 3 chain)
- H2AC6 (H2A clustered histone 6)
- KRT17 (keratin 17)
- SOX9 (SRY-box transcription factor 9)
- DUSP6 (dual specificity phosphatase 6)
- HMOX1 (heme oxygenase 1)
- ICAM1 (intercellular adhesion molecule 1)
- FOSL1 (FOS like 1, AP-1 transcription factor subunit)
- SOCS3 (suppressor of cytokine signaling 3)
- SDC4 (syndecan 4)
- H2BC21 (H2B clustered histone 21)
- CCL20 (C-C motif chemokine ligand 20)
- TIPARP (TCDD inducible poly(ADP-ribose) polymerase)
- CEBPD (CCAAT enhancer binding protein delta)
- ATF3 (activating transcription factor 3)
- SLC2A3 (solute carrier family 2 member 3)
- GSTM3 (glutathione S-transferase mu 3)
- TFPI (tissue factor pathway inhibitor)
- IER3 (immediate early response 3)
- ADM (adrenomedullin)
- CYTL1 (cytokine like 1)
- BHLHE40 (basic helix-loop-helix family member e40)
- CD69 (CD69 molecule)
- KLF10 (KLF transcription factor 10)
- POSTN (periostin)
- S100P (S100 calcium binding protein P)
- H2BC5 (H2B clustered histone 5)
- SYNM (synemin)
- PER1 (period circadian regulator 1)
- RHOB (ras homolog family member B)
- MAGEA3 (MAGE family member A3)
- JMJD6 (jumonji domain containing 6, arginine demethylase and lysine hydroxylase)
- PSPC1 (paraspeckle component 1)
- CALML5 (calmodulin like 5)
- DUSP2 (dual specificity phosphatase 2)
- KYNU (kynureninase)

Down-regulated or lower (75):
- ADIRF (adipogenesis regulatory factor)
- AGTR1 (angiotensin II receptor type 1)
- ALDH3A2 (aldehyde dehydrogenase 3 family member A2)
- AOX1 (aldehyde oxidase 1)
- ARHGAP29 (Rho GTPase activating protein 29)
- ARPC1A (actin related protein 2/3 complex subunit 1A)
- ATMIN (ATM interactor)
- ATP2A2 (ATPase sarcoplasmic/endoplasmic reticulum Ca2+ transporting 2)
- BCL2 (BCL2 apoptosis regulator)
- BLCAP (BLCAP apoptosis inducing factor)
- BLNK (B cell linker)
- C14orf132 (chromosome 14 open reading frame 132)
- C2CD2 (C2 calcium dependent domain containing 2)
- C4BPA (complement component 4 binding protein alpha)
- C6orf62 (chromosome 6 open reading frame 62)
- CALM1 (calmodulin 1)
- CCND1 (cyclin D1)
- CD81 (CD81 molecule)
- CDC25A (cell division cycle 25A)
- CEACAM5 (CEA cell adhesion molecule 5)
- CFB (complement factor B)
- CLCA4 (chloride channel accessory 4)
- CLIC5 (CLIC family member 5)
- CNN3 (calponin 3)
- CYP4B1 (cytochrome P450 family 4 subfamily B member 1)
- DEFB1 (defensin beta 1)
- DKK3 (dickkopf Wnt signaling pathway inhibitor 3)
- DPYSL3 (dihydropyrimidinase like 3)
- FAM3C (FAM3 metabolism regulating signaling molecule C)
- FAS (Fas cell surface death receptor)
- FIS1 (fission, mitochondrial 1)
- FKBP11 (FKBP prolyl isomerase 11)
- GPX1 (glutathione peroxidase 1)
- GREM1 (gremlin 1, DAN family BMP antagonist)
- GSTA4 (glutathione S-transferase alpha 4)
- HP (haptoglobin)
- IFI27 (interferon alpha inducible protein 27)
- KAZN (kazrin, periplakin interacting protein)
- KCNS3 (potassium voltage-gated channel modifier subfamily S member 3)
- KRT6A (keratin 6A)
- LRIG1 (leucine rich repeats and immunoglobulin like domains 1)
- LUM (lumican)
- MAF (MAF bZIP transcription factor)
- MAGED1 (MAGE family member D1)
- MALL (mal, T cell differentiation protein like)
- MAT2A (methionine adenosyltransferase 2A)
- MCAM (melanoma cell adhesion molecule)
- MICAL2 (microtubule associated monooxygenase, calponin and LIM domain containing 2)
- MME (membrane metalloendopeptidase)
- PDGFC (platelet derived growth factor C)
- PIK3R1 (phosphoinositide-3-kinase regulatory subunit 1)
- PIP4K2B (phosphatidylinositol-5-phosphate 4-kinase type 2 beta)
- PON2 (paraoxonase 2)
- PPP3CA (protein phosphatase 3 catalytic subunit alpha)
- PRDX2 (peroxiredoxin 2)
- RASA4 (RAS p21 protein activator 4)
- RNASE1 (ribonuclease A family member 1, pancreatic)
- RPS4Y1 (ribosomal protein S4 Y-linked 1)
- RPS6KA2 (ribosomal protein S6 kinase A2)
- RTN1 (reticulon 1)
- SERINC5 (serine incorporator 5)
- SESN1 (sestrin 1)
- SH3BP4 (SH3 domain binding protein 4)
- SKP2 (S-phase kinase associated protein 2)
- SLC44A4 (solute carrier family 44 member 4)
- SPP1 (secreted phosphoprotein 1)
- SYNE3 (spectrin repeat containing nuclear envelope family member 3)
- TCF4 (transcription factor 4)
- TMSB15A (thymosin beta 15A)
- TNNC1 (troponin C1, slow skeletal and cardiac type)
- TNS1 (tensin 1)
- TOX3 (TOX high mobility group box family member 3)
- TPD52 (tumor protein D52)
- TRIM22 (tripartite motif containing 22)
- YME1L1 (YME1 like 1 ATPase)

Set: LJP006 MCF7 3H-QL-XII-47-10
